Organism: Homo sapiens
Source: Harmonizome dataset Tahoe Therapeutics Tahoe 100M Perturbation Atlas
Set type: drug perturbation
Association: gene-drug perturbation associations by differential expression of gene following drug perturbation
Measurement: gene expression by RNA-seq

Increased expression (100):
- NAMPT (nicotinamide phosphoribosyltransferase)
- MYH9 (myosin heavy chain 9)
- ELL2 (elongation factor for RNA polymerase II 2)
- COL6A3 (collagen type VI alpha 3 chain)
- GAPDH (glyceraldehyde-3-phosphate dehydrogenase)
- ERRFI1 (ERBB receptor feedback inhibitor 1)
- YWHAZ (tyrosine 3-monooxygenase/tryptophan 5-monooxygenase activation protein zeta)
- ANKRD11 (ankyrin repeat domain 11)
- ITGA5 (integrin subunit alpha 5)
- CD44 (CD44 molecule (IN blood group))
- NDRG1 (N-myc downstream regulated 1)
- SHB (SH2 domain containing adaptor protein B)
- RTN4 (reticulon 4)
- ZNF292 (zinc finger protein 292)
- PCBP2 (poly(rC) binding protein 2)
- RPL11 (ribosomal protein L11)
- HSP90AB1 (heat shock protein 90 alpha family class B member 1)
- NFAT5 (nuclear factor of activated T cells 5)
- HIF1A (hypoxia inducible factor 1 subunit alpha)
- FLNA (filamin A)
- LDHA (lactate dehydrogenase A)
- ANXA2 (annexin A2)
- RBM25 (RNA binding motif protein 25)
- CANX (calnexin)
- EPAS1 (endothelial PAS domain protein 1)
- MATR3 (matrin 3)
- RPL3 (ribosomal protein L3)
- MDM2 (MDM2 proto-oncogene)
- ITGB1 (integrin subunit beta 1)
- GSK3B (glycogen synthase kinase 3 beta)
- RAP1B (RAP1B, member of RAS oncogene family)
- OGA (O-GlcNAcase)
- KMT2E (lysine methyltransferase 2E (inactive))
- TOP1 (DNA topoisomerase I)
- ARFGEF2 (ARF guanine nucleotide exchange factor 2)
- TPM4 (tropomyosin 4)
- SDC4 (syndecan 4)
- ARRDC3 (arrestin domain containing 3)
- SF3B1 (splicing factor 3b subunit 1)
- GNAS (GNAS complex locus)
- MT2A (metallothionein 2A)
- RPL13A (ribosomal protein L13a)
- YWHAQ (tyrosine 3-monooxygenase/tryptophan 5-monooxygenase activation protein theta)
- HBP1 (HMG-box transcription factor 1)
- ACBD3 (acyl-CoA binding domain containing 3)
- NPM1 (nucleophosmin 1)
- TPM3 (tropomyosin 3)
- GNB1 (G protein subunit beta 1)
- HNRNPDL (heterogeneous nuclear ribonucleoprotein D like)
- NAP1L1 (nucleosome assembly protein 1 like 1)
- SLC2A3 (solute carrier family 2 member 3)
- TRA2A (transformer 2 alpha homolog)
- ERBIN (erbb2 interacting protein)
- APLP2 (amyloid beta precursor like protein 2)
- GARS1 (glycyl-tRNA synthetase 1)
- BHLHE40 (basic helix-loop-helix family member e40)
- EEF2 (eukaryotic translation elongation factor 2)
- AP3S1 (adaptor related protein complex 3 subunit sigma 1)
- MARCHF6 (membrane associated ring-CH-type finger 6)
- CTNNB1 (catenin beta 1)
- HIP1 (huntingtin interacting protein 1)
- THRAP3 (thyroid hormone receptor associated protein 3)
- PDPK1 (3-phosphoinositide dependent protein kinase 1)
- PTPN1 (protein tyrosine phosphatase non-receptor type 1)
- THBS1 (thrombospondin 1)
- UGCG (UDP-glucose ceramide glucosyltransferase)
- CALR (calreticulin)
- RYBP (RING1 and YY1 binding protein)
- MAP2K1 (mitogen-activated protein kinase kinase 1)
- NEDD4L (NEDD4 like E3 ubiquitin protein ligase)
- DYRK1A (dual specificity tyrosine phosphorylation regulated kinase 1A)
- ESYT2 (extended synaptotagmin 2)
- AKAP9 (A-kinase anchoring protein 9)
- MAP3K2 (mitogen-activated protein kinase kinase kinase 2)
- HOOK2 (hook microtubule tethering protein 2)
- SET (SET nuclear proto-oncogene)
- EREG (epiregulin)
- SBF2 (SET binding factor 2)
- SLC7A11 (solute carrier family 7 member 11)
- PTMA (prothymosin alpha)
- OSBPL9 (oxysterol binding protein like 9)
- WTAP (WT1 associated protein)
- LOC112694756 (uncharaterized LOC112694756)
- CSDE1 (cold shock domain containing E1)
- JMJD1C (jumonji domain containing 1C)
- QKI (QKI, KH domain containing RNA binding)
- RACK1 (receptor for activated C kinase 1)
- FXR1 (FMR1 autosomal homolog 1)
- DSCAM (DS cell adhesion molecule)
- FRMD6 (FERM domain containing 6)
- COL4A1 (collagen type IV alpha 1 chain)
- HNRNPA2B1 (heterogeneous nuclear ribonucleoprotein A2/B1)
- RPL37A (ribosomal protein L37a)
- PPP1R15A (protein phosphatase 1 regulatory subunit 15A)
- MMAB (metabolism of cobalamin associated B)
- DHX36 (DEAH-box helicase 36)
- RICTOR (RPTOR independent companion of MTOR complex 2)
- MAP4K4 (mitogen-activated protein kinase kinase kinase kinase 4)
- WAC (WW domain containing adaptor with coiled-coil)
- KIDINS220 (kinase D interacting substrate 220)

Decreased expression (100):
IGFBP3, TGFBI, LOX, TMSB10, CDH13, HSPA5, SPARC, CXCL8, POTEF, F3, PSD3, STC1, PDIA3, EGFR, VEGFC, GFPT1, TMEM165, DPYD, TMEM158, COL1A1, P4HB, CALD1, DNAH11, IGFBP7, FN1,
MAP1B, LIMS1, VCL, GOLGA4, PLOD1, GLIS3, ZMYND8, AKT3, RASAL2, MAP4, PRKCA, AHNAK, LPP, B2M, CMIP, PPDPF, NBAS, COL1A2, SEMA3A, TFPI, MBD5, SEPTIN7, CAV1, VIM, PTGS2,
COL5A1, KRIT1, SEMA5A, SLC8A1, FBXL7, MAP1LC3B, HYCC1, ARHGAP24, NRXN3, CALU, AFF3, HLA-C, KMT2C, S100A9, COL6A2, PRRC1, MKI67, TTC3, TMED9, CCDC14, MGLL, FNIP1, SMC4, MARCKS, COL5A2,
HERC4, TBC1D5, ERC2, ATXN1, HMGA2, MYOF, PLCB4, CA12, USP8, MON2, APOLD1, SP3, RAPGEF2, BCAR1, LOXL2, CDK13, ROBO1, TRPM7, CAST, TENT5A, BRIP1, SDK1, RABGEF1, TENM3, PFN1

Set: Dihydroartemisinin_SW 1088
Dihydroartemisinin perturbation in SW 1088 cell line (Tahoe Therapeutics)
